Mitomycin C-0.5 mg/kg in Saline-Rat-Bone marrow-0.25d
Rattus norvegicus, Enrichr library DrugMatrix

Set type: genes differentially expressed in rat or human cells and tissues after a compound
Resource: https://ntp.niehs.nih.gov/drugmatrix/

Up-regulated or higher (289):
F3, Snx3, Scn4a, Iqgap3, Dohh, Lgals1, Sparc, Extl3, Ptafr, P2rx2, Baat, Cyp1b1, Nlgn2, Grik5, Pklr, Neu1, Lage3, C1qb, Rrp7a, Cldn7, Pkd2, Cndp1, Ltb4r, Isca2, Mgat1,
Prf1, Rpl29, Ebf1, B3gnt7, Nptxr, Shmt2, Tmem223, Nxt1, Creg1, Il2rb, Trip12, Kti12, Exosc2, Serpind1, Stim2, Memo1, Mdh2, Hrg, Poll, Cyp1a1, Acox2, Fam111a, Adra1d, Tmem158, Rps11,
Vdr, Vim, Asic3, Stx1b, Rnd2, Gypc, Smad5, Muc17, Mmp2, Myo9b, Mmp9, Vamp4, Rbm3, Rhog, Adora3, Ripk3, Comp, Cxhxorf38, Ufsp2, Tln2, Cd74, Slk, S100a9, Serpini2, Dapk1,
Pgap6, Limd2, Usp7, Sap30bp, Sars1, Slc4a1, Manf, Abtb2, Cad, Tcaf1, Amfr, Slc7a12, Id3, Mecom, Smco4, Zfp787, Hmga2, LOC641523, Ptgis, Kcna2, Pecr, Ceacam9, Copb2, Edf1, Hal,
Serpina3m, Gorasp1, Sh2b1, Foxn3, Gpha2, Glod5, Tuba1b, Inhbe, Rcn3, Klhl22, Padi3, Spon2, Pcyt1a, Itgb1bp1, Pfkl, Ghdc, Ncaph2, Deaf1, Adra1b, Sdhb, Mllt6, Lsm12, Pld2, Zfp830, Ccdc174,
Tjap1, Leng9, Sert1, Efnb3, Nop10, Marchf9, Hnrnpf, Prpsap2, Banf1, Gatad2b, Mag, Rai14, Vamp2, RT1-Da, Olr1, Tsen34, Gldc, Hscb, Slc25a33, Hp, RGD1561181, Trnt1, Ptpn7, Glyatl2, Pola2,
Slpi, Ppm1f, Mgst1, Abhd8, Col5a1, Col1a1, Hpn, Ppp4r3a, Orm1, Alox15, Aldh1a2, Vipr1, Ptgds, Faap24, Eif3h, Col10a1, Mbd3, Nrbp1, Mgat3, Nipsnap1, Popdc2, Slc14a1, Hrk, C9h2orf69, Tmem41a,
Lyz2, Ibsp, Capn9, Pip5k1c, Cd320, Cyp2c22, Asxl1, Pcmtd2, Hemgn, Myo9a, Blzf1, Ddx24, Rpl35a, Capn15, H2az2, Extl2, Neu2, Rnf10, Plod2, Slc6a18, Maml2, Katnbl1, Spp1, Thpol1, Prelid1,
Psmd11, Ccng1, Mrps11, Rmnd5a, Mrps5, Ptprn2, Adam10, Chrm5, Gpx3, Smim14, Septin5, Vps4a, Col9a2, Dpm2, Rhoc, Mt3, Pglyrp1, Cmtm7, Slc6a9, Usp2, Gna15, Map2k5, LOC100125365, Kynu, Usp21,
Grpr, Gpr12, Fgfr1-ps1, Lcp1, Dhrs1, Arhgap8, Slc39a4, Dpf1, Vps51, Glmp, Jun, Slc6a8, Gsta2, Pcsk7, Acta1, Gpc1, Map4k3, Suox, Siral1, Polr2i, Ampd2, Kmt2b, Dusp2, Or7a38e, Med1,
Gzma, Rgr, Mpp1, Lamp1, Clybl, Pcolce, Emc6, Jkamp, Tnf, Acp5, Foxa3, Urah, Srrm2, Atp1a3, S100b, Aard, Setd1a, Chst10, Zranb3, Dusp5, Hfe, Rapsn, Tacr1, Plekhf1, Rps15,
Col6a3, Smcp, Slc5a5, Slc14a2, Sstr2, Akap4, C1qc, Tnfrsf11b, Tnfsf12, Mtus1, Alpk3, Il10ra, Tk1, Pabir1

Down-regulated or lower (311):
Mta2 Top1 Jchain Rbm10 Phb2 Rsad2 Ccl6 Hmgb2 Skap2 Gtf3c1 Pnp Mmp14 Gle1 Hspa8 Stmn1 Cmpk1 Minpp1 Pik3cd Dnajc9 Tbc1d23 Urod Itpa Canx Ypel4 Mknk1
Actl6a Rps20 Nkg7 Fbxo7 Lsm14a Ddx27 Hmgn1 Tprg1l Rpl12 Raly Tmem14c Nfe2 LOC366772 Rpsa Eef1b2 Arrb2 Dnajc8 Cnot9 Dennd4b Cd36 Srsf5 Srrm1 Tyrobp Habp4 Fech
Btf3 Ints14 Trim27 Gars1 Hk1 Cdkn2c Il16 Hspe1 Ints13 Rpl39 Arhgap11a Cox5a Ppp1cc LOC679725 Ostf1 Psme4 Hnrnpm Rps10 Use1 Nedd8 Gda Rab11a Calm2 Kifc1 Hmgn3
Rack1 Eif2s2 Lig4 Bpgm Slc66a2 Afg3l2 Arhgap45 Snx5 Vdac2 Hprt1 Slc40a1 Plac8 Nup210 Stradb Swi5 Git2 Arap1 Aif1 LOC685548 Rbpms2 Tcp1 Hdac1 Rnpep Ybx3 Msl2
Pgam1 Vps72 C1qbp Psmc2 Mrpl28 RGD1563521 Tor1aip1 Tln1 Ppil3 Stt3b Odc1 Tmem50a Nsun2 Ttyh3 Timm23 Npm1 Tagln2 Gbe1 Incenp Hnrnpk Sub1 Nsmaf Rps19 Polr2g Khk
Ube2b Hp1bp3 Ndufb8 Cops9 Gnb1 Ppp1cb Ctbp1 Cdc50a Ndufa5 Ucp2 Rasa3 Eif5 Sirt7 Psmc4 Prg2 Rnaset2 Thada Clns1a Ywhah Prkag1 Ctla2a Lyl1 Hnrnpa1 H1f0 B3GNT1
Abtb1 Pcbp1 Fcna Ube2j2 Xpo1 Ube2v2 Pan3 Rps3a Cenpt Cdr2 Haus4 Casp2 Cbln2 Clk4 Bzw1 Anp32e Zfand6 Ankrd13c Cyb561a3 Arhgef3 Selenof Zfp36l2 Tmcc2 Isca1 Fermt3
Cltc Csrp1 Dut Mkrn1 Cnot8 Flna C20h6orf136 Cxxc5 Psma4 Eif4a1 Fth1 Tardbp Gata1 Ldha Fbxo9 Tfdp1 Rbbp7 Prps1 Marcks Cdh1 Snrpb Gtf2b Igfbp5 Tubb4b Taldo1
Tgfbr1 Rpl21 Tmed7 Nop53 Calm3 Racgap1 Tusc3 Guk1 Slc16a1 Ptpn11 Tollip Prdx2 Cops4 F5 Ldhal1 Atp5mc3 Hopx Rpl23 Kcnn4 Zc4h2 Rpl6 Ckap5 Abcb6 Unc119 Maf1
Cr1l Ap1s2 Rps8 Sod1 Gpsm3 Bcas2 Lcn2 Srgn Msrb1 Smap2 Txn1 Spc24 Pnrc2 Gadd45a Psmc5 Tpt1 Lrrfip2 Fcnb Tfrc Wbp2 Rbm39 Rb1 Npy Fancd2 Akap17a
Ap2m1 Glul Xpo7 Emb Prph Gstp1 Pts Cavin2 Sh3bgrl3 Fgl2 Ggh Wdr1 Vsir Cfap141 S100a4 Chst12 Tmpo Gtpbp2 Pdia3 Serbp1 Ptpn6 Anxa1 Rpl10a Psmb3 Tspan8
Dhrs11 Sf3b2 Tpm4 Psmd6 Tbce Atp5pb Slc30a9 Macroh2a1 Psma6 Acta2 Cib1 Cdk1 Gdi2 Lsm5 Zc3h7a Psma5 Eif2s1 Uba2 Kel Alad LOC100912041 Ccdc12 Alas2 Desi2 Arf5
Pum3 Arhgdib Nup93 Pnrc1 Rpl10 Rps6 Nme6 Tmem256 Cfl1 Prc1 Atp6ap2
